# CPC002 PC3 24H-trichostatin a-10.0

Organism: Homo sapiens
Source: Enrichr library LINCS L1000 Chem Pert
Set type: genes differentially expressed after treatment with a drug or compound
Resource: https://clue.io/

Up-regulated or higher (191):
CHERP TAF4 ZNF814 REX1BD CACNA1D CDK13 LAP3 HDAC6 FAM174C ANGEL2 ACOX1 ATP6V0A2 PNP SZRD1 LASP1 ABCC6 CLCN7 CLDN18 RAD50 GSC2 PROM1 C1orf116 CCND2 CELSR3 ARHGAP28
AIMP1 HSPH1 ACKR4 H2BC4 HLA-DRA SPP1 DR1 NEUROG3 FCER1G NCR3 ZNF816 SRCAP ANKRA2 NOP14-AS1 MTF2 SMC1A AMDHD2 RASL12 DST EP400 C11orf71 MELK ETV5 EI24 DPT
AP1S2 AKR1C3 CALU CD58 NAXD ATP6AP2 WNT7A PRCP C1QA CCDC59 TAF1A BCL7C ELK1 FAM53C LAMA3 GK CCT6A FBXO42 CA4 FBXL12 AOX1 TMEM97 PMEPA1 CACNA1F GOLGA1
ALDH1B1 TCP11L1 COPS8 ARID1A COPZ2 CDK10 MAP3K4 APOE GHR BRCA2 ODR4 THAP12 ZNF586 NBR1 IGHM SLC5A6 AKAP8L MXI1 ASPH DYRK2 MAP2K2 BMP15 C14orf93 OSGIN1 C1QB
RAB3GAP2 DCTD CCL18 GNAQ CCND1 AP1S1 ERBB3 CTSB DSG2 NOTCH1 PLP1 ACOT9 LHCGR TAF9B AK2 APMAP FKBP3 ZNF355P RANBP9 SLC2A6 TMEM230 P2RX5 EPB41L1 MEIS3P1 CA5BP1
MTERF3 PDE3B GTF2E2 EMG1 CCKBR RASA1 ETV3 ADIPOR1 ITGB4 CDKN2A CHMP4A WSB2 PIMREG MPIG6B AKR1C2 MTMR7 GRK6 DSTNP2 VCAM1 ZNF813 ACAT2 RTN3 BATF GADD45A CMPK1
PPP2R5D CRH DBH CHRDL1 OGFOD3 CHRD PLS3 ECEL1 PRPSAP2 NEU2 PIN1P1 KCTD14 PAGR1 COPS7B ADRA1A UBQLN2 GGA2 NFKB2 C2CD3 INPP1 PTK2B EPOR BTF3P11 CXCL5 CA12
GYPA AHCYL2 LHFPL6 H2AX NFIB CDC14B ATXN2L ENPP1 BAP1 ADH5 EDA NOX4 CCNA1 DNMT3L TAF7L SLC25A14

Down-regulated or lower (220):
DUSP3, ARL3, EFNA4, ALOX5AP, HOMER3, GLOD4, CETN3, CROCCP3, CALY, BBIP1, NOSIP, PPAN, CALML3, GK, B3GALT1, BHLHE40, ELF4, ZRSR2, COMMD4, VPS72, FOSL1, LINC01565, UBE3C, CTAG2, COX5B,
POLG2, CROCC, HLA-DMA, ACTR5, RFX5, CHAT, GFI1B, HNRNPH2, SLC25A46, ATP9A, FZD1, DLEC1, AMH, GABRR2, SGF29, DKK3, CHRNG, BLK, CDC14A, UBE3B, AASDHPPT, ACSBG1, EIF1B, RPN1, HROB,
FBXO11, ACVR1, CLEC4M, CD47, MVB12B, CALML4, NALF2, DDX18, COL10A1, ALX3, METRN, BLCAP, RECK, HCN2, CDH18, TIMM17B, RAB21, SH3BP5, ASIC2, FCAR, TRAPPC6A, CD52, GAPDH, ELMO1, CRYZ,
ASGR1, CSPG5, AP1M2, ARHGAP33, CHIC2, CYP1A1, H2BC8, CRY2, CDKN1C, NUS1P3, CASP10, GABRP, TCERG1, CAMK2G, WASF3, ERLIN1, POLR1HASP, BUB1, CD24, FERMT2, GMIP, CNPY2, IFNA16, ANKRD27, COA1,
AKT3, CLEC7A, CDK5RAP3, ZC2HC1C, PCM1, CDKL5, APAF1, CAPRIN1, CIRBP, ARHGAP25, ATP6V0E1, DICER1, ADAT1, OXCT1, FXYD7, KNG1, FTSJ1, DAXX, C2CD2, FOXD2, HFE, ALMS1, DENR, APC2, GPR161,
EED, GTF2A1, ASB1, CNOT7, CREB1, AMIGO2, CHCHD7, DMAC2L, MYRF, AK2, TOP2A, ARHGEF40, ADAMTS9, CYP2A7P1, CACNB1, RLBP1, CADM4, BTN3A1, RAB11B, DCAF7, FGF18, TMCO1, MYL9, DEGS1, NIPSNAP1,
MYBL2, BMP7, CENPE, ATP2A3, ATP6V0A4, CD207, IFNA14, BOP1, CDV3, MTCL1, POLD4, ILK, ALG12, MMP2, ATP6V1D, ARHGEF12, MAPKAPK2, ATP6V1C1, CD84, ACTR2, GRAMD1B, FAM13A, LSR, APPBP2, OPLAH,
HOXC4, GPATCH3, LINC00574, DNMBP, DDX43, SCRN1, CDC14B, CD209, ASAP3, DUSP4, KNL1, STAT5B, JPT2, CCDC28B, FHL1, HBB, DNASE2, UTP25, H2AC16, SMAD3, ASMT, DCK, TACC2, DOK2, DDR1,
NUP133, ARL2BP, TUBB6, CDH10, TSSK2, ARMC8, PSME2, CAPN3, TFDP1, EHBP1, NPRL2, LYRM1, ADD3, FKBP1A, CCL5, ADCY1, AKAP13, RUVBL1, GORASP2, GALE
